Organism: Homo sapiens
Source: Enrichr library LINCS L1000 Chem Pert
Set type: genes differentially expressed after treatment with a drug or compound
Resource: https://clue.io/

Up-regulated or higher (18):
EPS8L1, CD84, CDC27, RAD50, ESR1, ASRGL1, ADAP1, PLXDC1, SRC, SATB1, CCDC144A, ADRA1A, CAT, BCAT1, ABHD2, IFT81, BTG3, IFNA2

Down-regulated or lower (21):
CPNE6 ID4 RARB MTCL1 TALDO1 CPOX PMPCA ABR RBPJ CGA OR10J1 GALNT10 EIF5A PNLIPRP2 ST3GAL6 HAVCR1 EHD1 DTX2 ARHGAP32 DTNA TANC2

Gene set: CPC004 PC3 6H-gw 3965 hydrochloride-10.0
